Myc Activation - 2 hours mouse GSE4356 sample 750
Mus musculus, Enrichr library Gene Perturbations from GEO

Study: GSE4356
Set type: genes differentially expressed after knockdown, knockout, mutation or overexpression of the named gene
Resource: http://www.ncbi.nlm.nih.gov/geo/

Up-regulated or higher (459):
Pes1, Try5, Slc16a1, Imp3, Zbtb16, Itm2a, Phlda1, Gng5, Snrpd1, Ccl9, Rac2, Noct, Casp4, Utp4, Bhlhe40, Map3k6, Ca1, Reg1, Klk1b4, Elp2, LOC433053, Casp1, Tyrobp, Dock2, Phtf2,
Ggh, Ak4, Erh, H3f3b, Rasa3, Alox15, A530040E14Rik, Ch25h, St3gal1, Igkc, B2m, Htra1, Ccl21a, Chpt1, Cipc, Slfn1, Carm1, Bzw2, Las1l, Cfd, Cd5l, Nop16, Mt1, Adam8, Klf6,
Retreg1, Dusp1, Gsn, Polr2e, Tbc1d14, Icam1, Sowaha, Ripor2, Apex1, Nop2, Klk1b1, Klk1b5, Pdpn, Slc1a5, Rarres2, Timcc, Rorc, Egr2, Marcksl1, Otud4, Tomm5, Tle1, Abcb1b, Sh3bgrl, Ctse,
Psmg2, Procr, Spic, Anxa1, Anp32b, Mthfs, Cxcl2, Cd55b, Ubqln2, Abce1, Mrc1, Cd8b1, Gusb, Ebna1bp2, Lrrc8a, Npm1, Surf2, Klk1b22, Csf1, Hnrnpr, Acp5, Tysnd1, Slfn2, Adig, Cuzd1,
Ccr1, Alas2, Gadd45b, Fcf1, Bmi1, Il15ra, Acsl5, Ifrd1, Rcan1, Hp, Fkbp5, Mrps15, Osmr, Tnfaip2, Ptp4a1, Ptcd3, Cyp2e1, Rrp12, Cd19, Ezr, Septin7, Orm1, Amy2a4, Cavin2, Pparg,
Emp1, Fnbp4, Lpl, Lilrb4b, Sf3b6, Smoc1, Dock5, Mat2a, Cdv3, Plin4, Ipo7, Bid, Egln1, 2610042L04Rik, Cse1l, Usp1, Rnase1, Snrpd3, Slfn4, Clec4d, Klk1b9, Id2, Ccl2, Cfhr4, Slc72a1,
Dbi, Cstf2, Cytip, Ran, Serpinb2, Pdk1, Il6, Ctsh, Ifi30, Dnttip2, Saa3, Cebpb, Slc10a6, Sod2, Afg2a, Entpd1, Cxcl13, Lsp1, Wfdc21, Amy1, Ssb, Max, Sppl2b, Cebpz, Ltb,
Jpt1, Has1, S100a6, Evi2a, Fasn, Fas, Nifk, Zfp36l1, Cinp, Cfp, Zfp36, Gpam, Ptgis, Zfp932, Vma22, Ldha, Fastkd5, Cdk18, Plbd1, Pno1, Rnaseh1, Ccl7, Psme3, Socs3, AI594671, Eif1a,
Tlr6, Cxcl12, Ptpn22, Eif3j1, Cd53, Cct8, Pim3, Tff2, Lgals3, Cxcl5, Kctd12, Cd74, Tcof1, Xdh, Creg1, Serpina3n, Tuba1b, Lmo4, Amy2a5, Gmip, Rrs1, Rpl27a-ps4, Cidec, Ccl5, Pla2g7,
Adi1, Mxi1, C4a, Adipoq, Nr1d1, Mrps26, B4galnt1, Ifi27l2a, Crtap, St6galnac4, Cyp1b1, Ctrb1, Heph, Trnt1, Ier2, Cebpd, Il1rn, AI503316, Pirb, Slc19a1, Itgb2, Ddhd2, Anxa2, Snu13, Serping1,
Clip4, Mgst1, Cp, Ddx51, Timm9, Cela2a, Fcna, Tnfaip8, Cd14, Lcp2, Ppan, Eif3a, Ly86, S100a8, Plac8, Ighg3, Selplg, Lilrb4a, Reg2, Adrb3, Ankrd28, Reg3b, Timm10b, Pnliprp1, Tspan4,
Tspan32, Klk1b16, Rgs2, Sinhcaf, Zg16, Clu, Cd22, Gmfg, Ifi202b, Gng10, Setd6, Ncf2, Slc20a1, Litaf, Prss2, Lrrfip1, Eif2s1, Tcerg1, Nip7, Gm2897, Tfdp1, Irf8, Vmp1, Fxyd5, Cxcl1,
Gstp1, Xlr4a, Tnfrsf1b, Isyna1, Ca2, Scd1, Ptger4, Tsr1, Hmgb1, Lgals1, Bzw1, Cd72, Pon1, Ccdc80, Taf1d, Nefh, Cd79b, Fabp4, Pcna, Lrg1, Tmsb4x, Hck, Eif4ebp1, Bcap29, Vcam1,
Pprc1, Dcn, Cd52, Spsb1, Gclc, Pnliprp2, Tmem97, Cd48, Serpine1, Hdc, Josd1, Nup85, Gbp2, Ggct, Reg3g, Reg3a, Smpdl3a, Ube2e1, Cd55, Gtpbp4, Nupr1, Il1b, Strap, Prss1l, Mcoln2,
Arhgef3, Serinc3, Tkt, Gnpnat1, Sphk1, Adsl, Cd1d1, Cel, Ctss, Ncbp1, Kctd10, C3, Hbb-b2, Polr1e, Tmem123, Bcl6, Ncf4, Timm23, Lsm7, Ptx3, Igkj1, Srm, Nfe2l2, Cdo1, Tgif1,
Tfb2m, Ppic, Psg16, Cdca7, Gps1, Kpna2, Ctrl, Thbs1, Ifrd2, Clic1, Adpgk, Prss3b, Hes6, Nop56, Cela1, Slc11a1, Sycn, Cd302, Errfi1, Clec3b, Phb2, F3, Slc6a15, Il7r, Thbd,
Zdhhc9, Fn1, S100a9, Ifitm6, Nampt, Clps, Slc29a2, Nhp2, Ca3, Napsa, Dnaaf10, Wdr55, Uck2, Ifi211, Tuba1c, GM19286, F5, Rrp1b, Coch, Fcgr2b, Klk1, Elovl6, Tmsb10, Ier3, Iglc2,
Ptpn13, Try10, Plpp3, Apbb1ip, Dmbt1, Msn, Slc39a8, Dnajc2, Clic4, 2610005L07Rik, Tom1l1, Nsun2, Slpi, Pnp, Slc37a4, Cfh, Gfpt2, Clca1, Lrrc58, Ube2g1, Rassf5, Mela, Timm8a1, Pak1ip1, Myc,
Zfp706, Ptdss1, Lyz2, Psat1, Selp, Nup54, Zfp960, Rgcc

Down-regulated or lower (141):
1700113A16Rik, 6430706D22Rik, Abcd4, Acaa1a, Acin1, Adprm, Ahi1, Ambp, Aox1, Apba3, Apbb1, Araf, Arfgap3, Arhgef5, Armcx2, BC005537, Btrc, Cacnb3, Cars1, Cbx6, Ccdc28b, Ccl27b, Cd99, Cenpa, Chek1,
Commd4, Coq10a, Cox6a2, Creld2, Cstf3, Cuedc1, Dcx, Ddit3, Ddx5, Dio1, Dpm3, Drap1, Dynll2, Edem2, Eef1a2, Elmod3, Elof1, Eml5, Eno2, Epcam, Ergic3, Eri2, Etv1, Fam151a, Fhdc1,
Flcn, Frmd5, Gm4354, Gmppb, Gnpda1, Gpx2, Gtf3c1, H3c2, Ppox, Hdhd5, Hspa1a, Hspa1b, Hspa4l, Htatip2, Ift20, Ighg2b, Inpp5j, Ip6k1, Klhl9, Kyat3, Lias, LOC674800, Maged1, Mapre3, Mbd6,
Mdm2, Meg3, Mroh1, Mthfr, Mtif2, Mx1, Myh14, Myt1, Naga, Nek1, Nhsl3, Nit1, Nkx2-2, Ntf3, Otud7b, Pabpn1, Pard6a, Parg, Pbx2, Pck2, Pdx1, Pdxdc1, Pef1, Phf13, Pik3r2,
Pla2g6, Ppm1b, Prrg2, Ptprn, Pura, Rabepk, Rasd1, Rcbtb1, Rnf181, Rundc3a, Safb, Samd4b, Spp1, Siah2, Sirt3, Slc12a7, Slc22a17, Slc35b1, Slc4a3, Snd1, Sqstm1, Stk11ip, Stx18, Stx5a, Tbce,
Tcf25, Tgds, Th, Tk2, Tle5, Tmprss2, Tmub2, Trafd1, Trappc3, Trp53inp2, Tspyl4, Uba3, Uba5, Yipf5, Zfp821, Zmynd8
